CAMK1 knockdown 96h HT29
Homo sapiens, Enrichr library L1000 Kinase and GPCR Perturbations

Set type: genes differentially expressed after knockdown, knockout, mutation or overexpression of the named gene
Resource: https://clue.io/

Up-regulated or higher (300):
ABCB8, ABHD6, ADAMTS2, ADAMTS5, ADH1A, ADPRH, AIRE, ALDOA, APOL5, ASCL3, ATF7, ATP1B2, ATP5F1D, BAP1, BICD1, BMP10, BTBD8, BTN2A2, BTN3A1, C22orf31, CAAP1, CAMK4, CANT1, CASP2, CBL,
CCDC40, CCDC81, CCP110, CD22, CD5, CD68, CDH7, CDKL2, CDON, CEACAM3, CEBPA, CFAP43, CFAP45, CFAP74, CHML, CHMP5, CHRNA5, CLEC3B, CMKLR1, CNR1, COA7, COL19A1, COPE, COQ4, CPT2,
CPVL, CRYAA, CYP1A1, CYTH3, DCAF7, DDX25, DENND1C, DGKI, DHCR7, DLD, DNAAF11, DNAJA4, DNAJC4, DNASE1L2, DPP3, DRC3, DUX4L8, EFHC2, EGR2, EIF2B4, EIF4A1, ELL2, ENOPH1, ENTPD6, EPB41L4A,
ERBB4, ERICH1, FAM114A2, FBXO22, FCAR, FGF16, FKBP14, FLJ11710, FLJ20712, FOXI1, FOXJ3, FRMD4B, FSHB, FUT7, FYN, FZD3, GABRQ, GABRR2, GADD45B, GADD45G, GALR1, GCC1, GGT1, GJA9, GJB3,
GP2, GPATCH8, GPER1, GPR15, GPR25, GPR52, GPRASP3, GRB10, GRIA3, GRK2, GRM2, H2AC25, H4C4, HCRTR1, HDAC6, HIP1, HIVEP2, HLA-F-AS1, HMGN2, HOXA11, HRH1, HSD17B7, HSPA12A, HSPA6, ICA1,
IFNB1, IFT122, IL23A, IL3, INTS3, IRGC, ITGA4, ITGB4, ITGB8, ITPKC, JARID2, KCNH4, KCNJ4, KCNJ6, KDM4D, KDM6B, KIAA0753, KIF17, KIR2DL1, KIR3DX1, KLF15, KLHL26, KLK2, KRT38, LAMB3,
LIAS, LINC02249, LMO4, LOC100131825, LOC730227, LSM4, LZTS1, MAGEA8, MAGEC2, MAMLD1, MAP2K3, MAP2K5, MAP3K13, MAP9, MAPKAPK5-AS1, MARCHF5, ME2, METTL25B, MGST2, MKLN1, MNAT1, MNMIP1, MOG, MRPS7, MSH3,
MTERF3, MTUS2, NAALAD2, NCR1, NDST3, NENF, OR7A5, OR7E47P, OTUD4, PCID2, PDE1C, PDE3A, PDE7B, PDHX, PGGT1B, PHF20, PI15, PIGB, PIGF, PKIG, PMFBP1, PNO1, PNP, POLI, POLR2I,
POM121L2, POT1, PPP1R9A, PPP2R1A, PRELP, PROP1, PROZ, PRR34, PRRG3, PSORS1C1, PTPN9, RAB28, RAD51, RBFA, RBMX2, RDH8, RFX2, RPGR, RPL17, RPL28, RPL35, RPL7, RPLP2, RPP25, RPRD1A,
RPS3A, RRP12, RRP8, RSRC2, SARDH, SAT1, SCAND2P, SCARA3, SCD, SCLY, SCUBE3, SERINC1, SGSM2, SHFL, SIGLEC7, SLC10A2, SLC25A3, SLC25A37, SLC25A4, SLC6A5, SLN, SMA4, SNAPC3, SND1, SNX1,
SOX11, SSBP2, ST8SIA1, STK10, SYDE1, TACR3, TAPT1, TARS2, TBX2, TEX10, TEX11, TLR4, TMCO6, TMEM268, TMEM94, TOX, TPD52L2, TRGV5, TRIM14, TRIM23, TRPC3, TSNAXIP1, TTC1, TTC38, TTTY15,
TWNK, UBQLN2, UBR7, ULBP1, ULK1, ULK4, USP2, USP9Y, UTP25, VAV3, VPS37B, VPS4B, VPS72, WDR47, WDR55, WFS1, WNT6, WNT8B, ZBBX, ZBTB11, ZBTB7A, ZBTB7B, ZC3H7B, ZMYM4, ZNF638

Down-regulated or lower (300):
ABO, ACTL7A, ADI1, ADRB3, AGBL5, AGTR2, AKAP5, ALMS1, AP5S1, APBB3, API5, ASXL1, ATF1, ATF5, ATP4B, ATP8B3, ATXN7L1, BCL2L1, BFSP2, BHMT, BIRC5, BRAP, BRDT, BSCL2, BTBD2,
BTN2A3P, BUB1, CACNG5, CAPN11, CBARP, CCDC25, CCDC82, CCDC86, CCNB1, CCT6B, CD44, CDH16, CDK13, CENPN, CGGBP1, CLCN5, CLCNKB, CNGB1, CNTFR, COBLL1, COL1A1, CPSF1, CSRP1, CST4, CTSE,
CXCR5, CYP19A1, CYP2A7P1, CYP2E1, CYP2U1, DCLRE1B, DCTN1, DCTPP1, DCUN1D1, DDX28, DENND2D, DKFZP547G183, DKFZP586I1420, DNAJC13, DOCK10, DSTYK, E4F1, EEIG1, EIF5, ELAC1, EPM2A, EPN1, EPOR, ERF, FBXO7,
FOLH1, FOLH1B, FPGS, FSCN3, FXN, FXR2, GABARAPL3, GABRR1, GAN, GAS8-AS1, GATA2, GDNF, GNMT, GNPDA1, GOT2, GPR137, GPR161, GRM1, GSN-AS1, H2AC15, H3C6, HARS1, HCFC1, HCG9, HGFAC,
HIF1A, HLA-DRB4, HMGXB4, HOXB6, ID2B, IFNA2, IFNA6, IFT140, ILRUN, INCENP, JPT2, KAT7, KCNAB3, KCNMB4, KCNN4, KDM1A, KIAA1654, KLHDC10, KLHL1, KLK15, KPLCE, KRT76, KRT83, LARP7, LDAH,
LIMK2, LINC01963, LOC400084, LOC441601, LOC646934, LOC80054, LRRN2, LSAMP, MAGI1, MAGOH2P, MAPK4, MAPK8, MAPK8IP3, MARCHF3, MAST2, MATN3, MBOAT7, MED12, MEFV, MFSD1, MIP, MPIG6B, MTCL1, MTMR1, MTNR1B,
MUC1, MUC7, N4BP2L1, NACA, NAT2, NAT8B, NBR2, NEU3, NEUROG1, NMUR1, NOP56, NR1I3, NSDHL, NUP160, NUSAP1, ODAD2, OVOL1, P4HB, PAPOLA, PCBP3, PCDHA5, PCDHB8, PCNA, PDIA2, PFDN1,
PICALM, PIGV, PIN1P1, PKD1, PLEKHG6, PLEKHH3, PLXNA1, POU3F4, PPIP5K1, PPT2, PRDM16, PROSER1, PRX, PSMA2, PSTPIP2, PTGDR2, PYCR3, RAB1B, RAB23, RAPGEFL1, RBM17, RBMX, RBPJL, RFNG, RIPOR2,
RNF138, RNF220, RNMT, RPIA, RPL35A, RPS10, RPS27, RPS29, RUNX1, SAFB, SAXO6, SCCPDH, SCN11A, SCYL3, SDF4, SEC63, SENP3, SFRP4, SHANK1, SHARPIN, SHC1, SLC16A8, SLC19A4P, SLC22A2, SLC25A17,
SLC26A10P, SLC26A6, SLC2A4, SLC38A12, SMARCD1, SNAP91, SNAPC4, SNRPN, SOX30, SP1, SPACA1, SPATA1, SPATA31C2, SPTBN2, SS18L1, SSH3, STEAP3, STRAP, STRN, SUPT20H, SYN1, SYN2, TAF5, TAOK2, TBC1D10B,
TCL6, TGFBRAP1, THAP3, TIMCC, TIMM9, TLE2, TM9SF3, TMCO1, TMEM212, TMEM8B, TMOD2, TNK2, TOGARAM1, TOMM40, TP63, TPGS2, TPO, TPSAB1, TPSB2, TRBV10-2, TREH, TREML2, TRHDE, TRMU, TROAP,
TSN, TTTY2, UBE2D2, UBIAD1, UNC5C, UVRAG, WDCP, WWC3, YAF2, ZBTB17, ZC2HC1A, ZIC4, ZMYM1, ZNF154, ZNF184, ZNF185, ZNF222, ZNF267, ZNF654, ZNF696, ZNF771, ZNF79, ZNF821, ZNF839, ZP2
